LJP006 HCC515 24H-AZD-7762-10
Homo sapiens, Enrichr library LINCS L1000 Chem Pert

Set type: genes differentially expressed after treatment with a drug or compound
Resource: https://clue.io/

Up-regulated or higher (156):
HMOX1, GPNMB, HMGCS1, AKR1C3, BCL6, HDAC6, ASCL1, NEU1, CCNG2, RELB, FAM117A, HOXC6, NPIPA1, UGDH, SLC39A6, KCNJ16, ACTMAP, NUPR1, BRAP, CFB, H2BC12, H2BC8, NEAT1, PEG3, GAA,
TNF, GOLGA8H, S100P, NBR1, WDR13, CDK2AP2, BBS1, ASAH1, DHRS2, GSDMB, H2BC4, SELENOP, TENT5A, OAS1, UCP2, RASA4, DMXL2, TM7SF2, GADD45B, MAP1LC3B, GOLGA8B, KCNJ15, TTC39A, SMIM7, RPS4Y1,
AKR1C1, SSR4, VTCN1, PNRC1, TXNIP, GLUL, H2BC7, VDAC1, DMTF1, N4BP2L2, SCG5, GPX3, F13A1, CAPN1, ENPP2, DAPK1, ALDH2, H2BC5, NEB, MAOA, C3, SLPI, QPRT, NOTCH2NLA, CPVL,
GOLGA8A, H2BC21, AACS, HSD17B7, SAT1, TUG1, SQLE, HLA-DMA, ATP2B1, LAMP1, AKR1B10, RTN3, SERPINF1, TFE3, PDCD4, PKD1P1, H2BC6, H3C10, MUC1, SCNN1A, KDM5B, PIK3R3, H2AC6, RAD9A, YBX3,
SIDT2, GNS, SULT1A1, CXCL12, PBX1, FUBP1, MXI1, CFD, ABHD4, PAN2, DNASE2, PDCD6, SERINC3, H2BC12L, ZSCAN18, POR, POMZP3, NFKB2, KIF14, CCDC28A, CAMLG, PILRB, MAGED2, TPP1, GRN,
TNFAIP2, ALDH3B1, CPD, CCDC92, HCAR3, ABAT, SULT1A2, EPHX1, SNHG32, SCD, AKR1C2, FDFT1, NUSAP1, ATP2A3, RBM47, CST3, LOC399491, VAMP1, KIZ, CAT, SERPINA1, FGG, ASPM, CPS1, FOXO4,
DDX17, XBP1, H1-2, RNF10, IRX5, NFE2L1

Down-regulated or lower (118):
- PHLDA1 (pleckstrin homology like domain family A member 1)
- RGCC (regulator of cell cycle)
- CCNA2 (cyclin A2)
- THBS1 (thrombospondin 1)
- CAVIN1 (caveolae associated protein 1)
- DUSP4 (dual specificity phosphatase 4)
- CPOX (coproporphyrinogen oxidase)
- RGS1 (regulator of G protein signaling 1)
- HOPX (HOP homeobox)
- MTHFD1 (methylenetetrahydrofolate dehydrogenase, cyclohydrolase and formyltetrahydrofolate synthetase 1)
- CXCL1 (C-X-C motif chemokine ligand 1)
- SPON1 (spondin 1)
- RRM2 (ribonucleotide reductase regulatory subunit M2)
- ARHGAP29 (Rho GTPase activating protein 29)
- TYMS (thymidylate synthetase)
- ARL4C (ARF like GTPase 4C)
- TGM2 (transglutaminase 2)
- PLAT (plasminogen activator, tissue type)
- UCK2 (uridine-cytidine kinase 2)
- MBP (myelin basic protein)
- FEN1 (flap structure-specific endonuclease 1)
- ACOX2 (acyl-CoA oxidase 2)
- EDNRA (endothelin receptor type A)
- AREG (amphiregulin)
- DUSP6 (dual specificity phosphatase 6)
- CXCL8 (C-X-C motif chemokine ligand 8)
- MMP12 (matrix metallopeptidase 12)
- ANXA1 (annexin A1)
- DKK1 (dickkopf Wnt signaling pathway inhibitor 1)
- PHLDA2 (pleckstrin homology like domain family A member 2)
- EIF4E (eukaryotic translation initiation factor 4E)
- ITM2A (integral membrane protein 2A)
- NT5E (5'-nucleotidase ecto)
- EFNB2 (ephrin B2)
- TUBB6 (tubulin beta 6 class V)
- SPRY2 (sprouty RTK signaling antagonist 2)
- MCM3 (minichromosome maintenance complex component 3)
- CDCP1 (CUB domain containing protein 1)
- INPP4B (inositol polyphosphate-4-phosphatase type II B)
- CDK2 (cyclin dependent kinase 2)
- ZWINT (ZW10 interacting kinetochore protein)
- DDX21 (DExD-box helicase 21)
- SLC35F2 (solute carrier family 35 member F2)
- MCAM (melanoma cell adhesion molecule)
- TRIM2 (tripartite motif containing 2)
- PFKP (phosphofructokinase, platelet)
- TGFBR2 (transforming growth factor beta receptor 2)
- TLCD3A (TLC domain containing 3A)
- CCL2 (C-C motif chemokine ligand 2)
- WSB2 (WD repeat and SOCS box containing 2)
- ACTN1 (actinin alpha 1)
- GREM1 (gremlin 1, DAN family BMP antagonist)
- TLE1 (TLE family member 1, transcriptional corepressor)
- CTPS1 (CTP synthase 1)
- OSBPL10 (oxysterol binding protein like 10)
- DUSP7 (dual specificity phosphatase 7)
- MCM5 (minichromosome maintenance complex component 5)
- MCM2 (minichromosome maintenance complex component 2)
- TMEM109 (transmembrane protein 109)
- EPHA2 (EPH receptor A2)
- ENC1 (ectodermal-neural cortex 1)
- MPZL2 (myelin protein zero like 2)
- IGFBP3 (insulin like growth factor binding protein 3)
- GATA6 (GATA binding protein 6)
- SLCO4A1 (solute carrier organic anion transporter family member 4A1)
- SERPINE2 (serpin family E member 2)
- F2RL1 (F2R like trypsin receptor 1)
- GINS2 (GINS complex subunit 2)
- HES1 (hes family bHLH transcription factor 1)
- RGS5 (regulator of G protein signaling 5)
- SPRY4 (sprouty RTK signaling antagonist 4)
- CALD1 (caldesmon 1)
- PCNA (proliferating cell nuclear antigen)
- TPM1 (tropomyosin 1)
- EDNRB (endothelin receptor type B)
- ITGB5 (integrin subunit beta 5)
- GBP1 (guanylate binding protein 1)
- SEMA3C (semaphorin 3C)
- MYC (MYC proto-oncogene, bHLH transcription factor)
- TNC (tenascin C)
- FKBP1A (FKBP prolyl isomerase 1A)
- TUBB (tubulin beta class I)
- POLE2 (DNA polymerase epsilon 2, accessory subunit)
- RAI14 (retinoic acid induced 14)
- LAMC2 (laminin subunit gamma 2)
- FOSL1 (FOS like 1, AP-1 transcription factor subunit)
- MCM6 (minichromosome maintenance complex component 6)
- PDGFRA (platelet derived growth factor receptor alpha)
- RGS4 (regulator of G protein signaling 4)
- B4GALT5 (beta-1,4-galactosyltransferase 5)
- CCND1 (cyclin D1)
- PLCB3 (phospholipase C beta 3)
- GPER1 (G protein-coupled estrogen receptor 1)
- ALDH1A3 (aldehyde dehydrogenase 1 family member A3)
- EPHB2 (EPH receptor B2)
- CNN3 (calponin 3)
- MCM4 (minichromosome maintenance complex component 4)
- HSPA8 (heat shock protein family A (Hsp70) member 8)
- MELK (maternal embryonic leucine zipper kinase)
- PMP22 (peripheral myelin protein 22)
- TNFSF4 (TNF superfamily member 4)
- CARD10 (caspase recruitment domain family member 10)
- HNRNPAB (heterogeneous nuclear ribonucleoprotein A/B)
- SLC29A1 (solute carrier family 29 member 1 (Augustine blood group))
- NES (nestin)
- RRS1 (regulator of ribosome synthesis 1)
- DPYSL2 (dihydropyrimidinase like 2)
- DKK3 (dickkopf Wnt signaling pathway inhibitor 3)
- TFRC (transferrin receptor)
- ETV1 (ETS variant transcription factor 1)
- CCDC85B (coiled-coil domain containing 85B)
- TRIB2 (tribbles pseudokinase 2)
- PRRG1 (proline rich and Gla domain 1)
- SMURF2 (SMAD specific E3 ubiquitin protein ligase 2)
- ITGA6 (integrin subunit alpha 6)
- NETO2 (neuropilin and tolloid like 2)
- FXYD5 (FXYD domain containing ion transport regulator 5)
- TBC1D4 (TBC1 domain family member 4)
